Organism: Homo sapiens
Source: CM4AI KOLF21J CRISPRi Gene Perturbation Atlas, Harmonizome

Up-regulated genes (200):
ABCC11, ACKR2, ADGRE3, ADGRF4, ADGRG7, AKR7A3, AKR7L, ALG10B, AMBP, ANKRD22, ANXA2R, APOBEC4, ARID3C, ATP1A4, BARHL1, BLTP1, BRD2, BTNL8, C11orf42, C13orf46, C1QL3, C2CD4B, C3orf22, C8orf89, CACNB1,
CALML4, CALML6, CARD18, CARD9, CD22, CD300E, CD300LF, CD8A, CDKL2, CELA3A, CIAO2A, CIROP, COMMD1, CRTC2, CSAG1, CSNK2A3, CST7, CX3CR1, CXCL13, CYP3A43, DCPH1, DDIT4, DIRAS3, DMP1, DMRT1,
DNAH2, DOK2, DRGX, DSG3, DUSP12, ELFN2, ELOVL3, EMC7, ENDOG, EPB41L4A, ERICH4, ETV3L, FAT3, FBXL12, FGF6, FMO1, FOLR1, GALNT15, GATA4, GIMAP5, GJA10, GNGT2, GNRH1, GRK4, GUCY1A1,
GUCY2F, GZMA, H2BW2, H3-7, H4C4, HIGD1C, HIPK3, HLA-DQA1, HMGB4, HSD11B1, IFITM1, IFT38, ITGBL1, KIF12, KL, KLF2, KLHL31, KRABD2, LACTBL1, LANCL3, LCN2, LEPROTL1, LGSN, LHX1, LRRC74A,
LRRFIP1, LSM8, LY6K, MAD2L2, MAP1LC3C, MED12, MOGAT2, MSANTD5, MSX1, MUC13, MUC22, MUSK, NBPF12, NCCRP1, NEBL, NHERF4, NKAIN3, NOCT, NRROS, NUTM2D, NUTM2F, NXPE1, OCEL1, OPRK1, OR10A3,
OR10AG1, OR13G1, OR2A14, OR2AG1, OR2AJ1, ORAI2, PGC, PHGDH, PKD2L1, PLBD2, PLD4, PLEKHA3, PLSCR1, PMP22, PNLIPRP1, POLR2F, PPEF2, PRELP, PRR14L, PRRT4, PRSS48, PSMD4, RASSF10, RERE, RHOB,
RNASE1, ROBO4, RPS6KA5, RSL1D1, RYR2, SAMD7, SCARB1, SCT, SEC61A2, SIRAL2, SKIC8, SLC10A3, SLC39A12, SLC39A6, SLITRK5, SLMAP, SMIM43, SMYD4, SOX11, SPAAR, SPATA31H1, SPEM2, SPRR2F, SPSB3, SRGN,
SRPK1, SSTR1, STRA8, SUN3, SYNGR4, SYTL2, SYTL5, TBX1, TCF23, TEX53, TG, TMEM223, TRAPPC4, TSSK4, TUBGCP6, TXNDC2, TYR, USP50, VN1R1, VSX2, VWC2L, WASHC2A, WNK1, ZMYND10, ZNF14

Silenced gene: H3C1
